Organism: Homo sapiens
Source: Harmonizome dataset Tahoe Therapeutics Tahoe 100M Perturbation Atlas
Set type: drug perturbation
Association: gene-drug perturbation associations by differential expression of gene following drug perturbation
Measurement: gene expression by RNA-seq

Increased expression (100):
GAPDH, ATP13A3, TES, KDM6A, ARRDC3, VMP1, MKI67, CAPZA2, FHIP1A, YTHDC1, TBC1D22A, SLC38A1, GSK3B, RUNX1, NAMPT, ADAM17, BLZF1, NPTN, NEK7, ELL2, CCNL1, HELZ, NIPBL, NPM1, GBE1,
NFAT5, NUP58, CHD1, ZFAND3, DHX15, NCOA2, SUCO, FNDC3B, RBM39, GPC6, BBX, PTK2, ZNF638, UBE2E2, PTBP2, MYH9, TRA2A, ABTB2, ROBO1, ATP2C1, PTPN12, PPP1R15B, XPO1, DENND4A, USP9X,
RLF, PPP2R5E, SAMD4A, HNRNPA1, ARID4B, CXCL8, PTPRJ, ZNF654, DTNA, ATAD2B, RAD51B, ARHGEF12, MEF2A, SERINC3, RBPJ, HIVEP2, ERRFI1, RTN4, JMJD1C, BTAF1, CUL3, CENPF, ARL5B, ARID2, FAM13A,
NCKAP1, KANSL1, TMF1, ECT2, SMG1, ABI1, SFPQ, MARK3, ARHGAP26, IFNAR2, NDUFV2, WDPCP, MYO5B, WAC, UVRAG, VOPP1, ALCAM, MED13L, RALGAPA1, ZNF207, FBXW7, ZFC3H1, POU2F1, KIAA1328, PUM2

Decreased expression (100):
- EGFR (epidermal growth factor receptor)
- TMSB10 (thymosin beta 10)
- NDRG1 (N-myc downstream regulated 1)
- TXNRD1 (thioredoxin reductase 1)
- RPS3 (ribosomal protein S3)
- FTL (ferritin light chain)
- TPT1 (tumor protein, translationally-controlled 1)
- MT2A (metallothionein 2A)
- LAMC2 (laminin subunit gamma 2)
- CAV1 (caveolin 1)
- ASPH (aspartate beta-hydroxylase)
- H1-0 (H1.0 linker histone)
- RPL35A (ribosomal protein L35a)
- AKR1C1 (aldo-keto reductase family 1 member C1)
- SEC61G (SEC61 translocon subunit gamma)
- RPL37A (ribosomal protein L37a)
- PKM (pyruvate kinase M1/2)
- CD55 (CD55 molecule (Cromer blood group))
- LAMA4 (laminin subunit alpha 4)
- PTMA (prothymosin alpha)
- SHANK2 (SH3 and multiple ankyrin repeat domains 2)
- RPS12 (ribosomal protein S12)
- SEMA4B (semaphorin 4B)
- RPS8 (ribosomal protein S8)
- OSMR (oncostatin M receptor)
- GRAMD1B (GRAM domain containing 1B)
- PTPRM (protein tyrosine phosphatase receptor type M)
- THSD4 (thrombospondin type 1 domain containing 4)
- PTGS2 (prostaglandin-endoperoxide synthase 2)
- SLC25A37 (solute carrier family 25 member 37)
- CEACAM5 (CEA cell adhesion molecule 5)
- FTH1 (ferritin heavy chain 1)
- EGR1 (early growth response 1)
- RNF213 (ring finger protein 213)
- MKNK2 (MAPK interacting serine/threonine kinase 2)
- S100P (S100 calcium binding protein P)
- RPL34 (ribosomal protein L34)
- NABP1 (nucleic acid binding protein 1)
- LDHA (lactate dehydrogenase A)
- DDX17 (DEAD-box helicase 17)
- GCLC (glutamate-cysteine ligase catalytic subunit)
- ANXA2 (annexin A2)
- RPS27A (ribosomal protein S27a)
- ACTG1 (actin gamma 1)
- IGFBP3 (insulin like growth factor binding protein 3)
- LOC112694756 (uncharaterized LOC112694756)
- RPS27 (ribosomal protein S27)
- SQSTM1 (sequestosome 1)
- RPS25 (ribosomal protein S25)
- WASF2 (WASP family member 2)
- LMO7 (LIM domain 7)
- CSTB (cystatin B)
- PGK1 (phosphoglycerate kinase 1)
- DOCK5 (dedicator of cytokinesis 5)
- ANKRD12 (ankyrin repeat domain 12)
- RPLP1 (ribosomal protein lateral stalk subunit P1)
- HERC4 (HECT and RLD domain containing E3 ubiquitin protein ligase 4)
- SLC7A11 (solute carrier family 7 member 11)
- HMGA1 (high mobility group AT-hook 1)
- B2M (beta-2-microglobulin)
- P4HB (prolyl 4-hydroxylase subunit beta)
- SEPTIN2 (septin 2)
- CD163L1 (CD163 molecule like 1)
- RPS17 (ribosomal protein S17)
- CST3 (cystatin C)
- AHNAK (AHNAK nucleoprotein)
- MCL1 (MCL1 apoptosis regulator, BCL2 family member)
- NPAS2 (neuronal PAS domain protein 2)
- RPL26 (ribosomal protein L26)
- LGALS12 (galectin 12)
- ARIH1 (ariadne RBR E3 ubiquitin protein ligase 1)
- DSCAM (DS cell adhesion molecule)
- HM13 (histocompatibility minor 13)
- TMEM165 (transmembrane protein 165)
- SCEL (sciellin)
- ZMYND8 (zinc finger MYND-type containing 8)
- HSP90B1 (heat shock protein 90 beta family member 1)
- CEACAM6 (CEA cell adhesion molecule 6)
- MYL12A (myosin light chain 12A)
- RPL31 (ribosomal protein L31)
- KRT7 (keratin 7)
- LRP1B (LDL receptor related protein 1B)
- RPS24 (ribosomal protein S24)
- ABLIM1 (actin binding LIM protein 1)
- UBE2B (ubiquitin conjugating enzyme E2 B)
- GNAS (GNAS complex locus)
- RPLP2 (ribosomal protein lateral stalk subunit P2)
- RACK1 (receptor for activated C kinase 1)
- RPL23 (ribosomal protein L23)
- PATJ (PATJ crumbs cell polarity complex component)
- S100A9 (S100 calcium binding protein A9)
- LAMB3 (laminin subunit beta 3)
- SERF2 (small EDRK-rich factor 2)
- SEC31A (SEC31 homolog A, COPII component)
- RPL36 (ribosomal protein L36)
- GNPDA1 (glucosamine-6-phosphate deaminase 1)
- PLEC (plectin)
- KRT18 (keratin 18)
- RAB1A (RAB1A, member RAS oncogene family)
- GM2A (ganglioside GM2 activator)

Set: Bosentan (hydrate)_NCI-H1573
Bosentan (hydrate) perturbation in NCI-H1573 cell line (Tahoe Therapeutics)
